Gene list: LJP007 PC3 24H-OTSSP167-0.37
Species: Homo sapiens
Database: Enrichr library LINCS L1000 Chem Pert
Set type: genes differentially expressed after treatment with a drug or compound
Resource: https://clue.io/

Up-regulated or higher (108):
ADCY1, ADD3, ALDH1A1, ALDH5A1, AMFR, AMPH, AOX1, AQP1, BBLN, BEX1, BHLHE40, BLNK, CADM1, CALD1, CCN2, CERS6, CFB, CLCA1, CLU, COL11A1, COL1A1, COL1A2, CRIM1, CTSB, CTSZ,
CXCL11, CYP4B1, DACH1, DCXR, DHRS11, DIPK1A, DKK3, DNAJC6, EDNRA, EFHD1, ENOSF1, ENPP2, EREG, ESR1, FASN, FBLN1, FGF2, FGFR3, FHL1, FMO2, GADD45B, GBP1, GCLC, GLIPR1, GPNMB,
IGFBP2, IL1R1, ITGA8, JAG1, KLF9, LCN2, LITAF, LTBP1, MAN1A1, MAOA, MAP1B, MDFIC, MMP12, MT1E, MT1F, MXRA5, MYLK, NME4, NTS, OLFM4, ORM1, PAK1, PDCD4, PLD3, PLOD2,
PLPBP, PLPPR4, PSAP, QPCT, REG1B, REG3A, RGS5, RSRP1, RUBCNL, SCARB2, SCD5, SDC2, SEL1L3, SELENOP, SERPING1, SNAP25, SRC, SSPN, STC1, SULF1, TBC1D9, TBC1D9B, TCF4, TGFBI, THY1,
TMEM106B, TMEM14B, TMEM47, TWIST1, VTCN1, WNT5A, ZBTB38, ZNF331

Down-regulated or lower (73):
ACBD3, ACOT9, ADO, ARHGEF3, ARMCX6, ATP1B1, BAG3, BASP1, CCNE2, CD55, CDC20, CDC25B, CDKN1C, CEACAM5, CHORDC1, CX3CR1, DNAJB1, DUSP4, DUSP6, EXOSC4, FABP5, FEZ2, FHL2, GDF15, GLRX,
GRSF1, H2AC6, HMGN3, HSPA8, HSPH1, IER3, ISG20, ITPKB, KLK10, KLK11, KRT14, KRT17, KRT7, MALL, MAP4K4, MRPL17, MSLN, MUC5B, MYBPC1, NCALD, NEB, NUP62, PAICS, PHLDA2, PNP,
PODXL, POLE2, PPARG, PUF60, RAB29, RASSF2, RGS2, RNMT, SLC16A3, SLC33A1, SLC5A3, SLCO4A1, SLPI, SOBP, SPRR1A, TIMM9, TM4SF1, TNNC1, TRAPPC3, TTN, UBE2C, VGLL4, ZMYM2
